Organism: Homo sapiens
Source: Enrichr library LINCS L1000 Chem Pert
Set type: genes differentially expressed after treatment with a drug or compound
Resource: https://clue.io/

Up-regulated or higher (146):
- TIMP3 (TIMP metallopeptidase inhibitor 3)
- MATN2 (matrilin 2)
- GSTM3 (glutathione S-transferase mu 3)
- F3 (coagulation factor III, tissue factor)
- CCL8 (C-C motif chemokine ligand 8)
- ECM2 (extracellular matrix protein 2)
- ESR1 (estrogen receptor 1)
- C3 (complement C3)
- CADM1 (cell adhesion molecule 1)
- LAMP5 (lysosome associated membrane protein 5)
- ALDH5A1 (aldehyde dehydrogenase 5 family member A1)
- ADA (adenosine deaminase)
- ISG15 (ISG15 ubiquitin like modifier)
- TSPAN13 (tetraspanin 13)
- CA12 (carbonic anhydrase 12)
- EGR1 (early growth response 1)
- ITM2A (integral membrane protein 2A)
- EPHA3 (EPH receptor A3)
- RRAGD (Ras related GTP binding D)
- CYBRD1 (cytochrome b reductase 1)
- MYO5C (myosin VC)
- ABCA8 (ATP binding cassette subfamily A member 8)
- RGS5 (regulator of G protein signaling 5)
- SEPTIN6 (septin 6)
- MAN1A1 (mannosidase alpha class 1A member 1)
- MEIS1 (Meis homeobox 1)
- NOTCH3 (notch receptor 3)
- LRRN3 (leucine rich repeat neuronal 3)
- SLC67A1 (solute carrier family 67 member 1)
- RNASET2 (ribonuclease T2)
- KIT (KIT proto-oncogene, receptor tyrosine kinase)
- TSPAN1 (tetraspanin 1)
- CD59 (CD59 molecule (CD59 blood group))
- GLUL (glutamate-ammonia ligase)
- SCNN1A (sodium channel epithelial 1 subunit alpha)
- IFIT1 (interferon induced protein with tetratricopeptide repeats 1)
- F13A1 (coagulation factor XIII A chain)
- DUSP4 (dual specificity phosphatase 4)
- FEZ2 (fasciculation and elongation protein zeta 2)
- DSE (dermatan sulfate epimerase)
- TXNIP (thioredoxin interacting protein)
- IFITM1 (interferon induced transmembrane protein 1)
- CLIC2 (CLIC family member 2)
- PLIN1 (perilipin 1)
- COL14A1 (collagen type XIV alpha 1 chain)
- SLC35E3 (solute carrier family 35 member E3)
- FBLN5 (fibulin 5)
- TPSB2 (tryptase beta 2)
- IL2RG (interleukin 2 receptor subunit gamma)
- PTGDS (prostaglandin D2 synthase)
- FMO2 (flavin containing dimethylaniline monoxygenase 2)
- COL18A1 (collagen type XVIII alpha 1 chain)
- TFPI (tissue factor pathway inhibitor)
- C7 (complement C7)
- NUP210 (nucleoporin 210)
- VAV3 (vav guanine nucleotide exchange factor 3)
- COL6A1 (collagen type VI alpha 1 chain)
- TYROBP (transmembrane immune signaling adaptor TYROBP)
- COL4A5 (collagen type IV alpha 5 chain)
- COL1A1 (collagen type I alpha 1 chain)
- ABCG2 (ATP binding cassette subfamily G member 2 (JR blood group))
- BAG2 (BAG cochaperone 2)
- BLNK (B cell linker)
- GRB14 (growth factor receptor bound protein 14)
- SORL1 (sortilin related receptor 1)
- CLU (clusterin)
- PTN (pleiotrophin)
- TPSAB1 (tryptase alpha/beta 1)
- CTSO (cathepsin O)
- ASPN (asporin)
- ADI1 (acireductone dioxygenase 1)
- LCN2 (lipocalin 2)
- G0S2 (G0/G1 switch 2)
- IFITM2 (interferon induced transmembrane protein 2)
- HBB (hemoglobin subunit beta)
- CFD (complement factor D)
- SFRP4 (secreted frizzled related protein 4)
- LRRC17 (leucine rich repeat containing 17)
- SCG2 (secretogranin II)
- HGF (hepatocyte growth factor)
- GZMB (granzyme B)
- TCF21 (transcription factor 21)
- SPARCL1 (SPARC like 1)
- AAMDC (adipogenesis associated Mth938 domain containing)
- CXCL8 (C-X-C motif chemokine ligand 8)
- GATM (glycine amidinotransferase)
- NOS3 (nitric oxide synthase 3)
- FBLN1 (fibulin 1)
- EXPH5 (exophilin 5)
- DCN (decorin)
- AMFR (autocrine motility factor receptor)
- EFEMP1 (EGF-like fibulin extracellular matrix protein 1)
- METRN (meteorin, glial cell differentiation regulator)
- CILP (cartilage intermediate layer protein)
- IFI27 (interferon alpha inducible protein 27)
- QPRT (quinolinate phosphoribosyltransferase)
- GPM6A (glycoprotein M6A)
- IL7R (interleukin 7 receptor)
- GAB2 (GRB2 associated binding protein 2)
- MFAP5 (microfibril associated protein 5)
- IDS (iduronate 2-sulfatase)
- GPX3 (glutathione peroxidase 3)
- STC1 (stanniocalcin 1)
- MXRA7 (matrix remodeling associated 7)
- SDC2 (syndecan 2)
- ITGAV (integrin subunit alpha V)
- STT3A (STT3 oligosaccharyltransferase complex catalytic subunit A)
- IER3 (immediate early response 3)
- CTTN (cortactin)
- SPON1 (spondin 1)
- CD48 (CD48 molecule)
- COL11A1 (collagen type XI alpha 1 chain)
- ADIPOQ (adiponectin, C1Q and collagen domain containing)
- MAN2B1 (mannosidase alpha class 2B member 1)
- ADIRF (adipogenesis regulatory factor)
- ERBB4 (erb-b2 receptor tyrosine kinase 4)
- MMP9 (matrix metallopeptidase 9)
- ADH1B (alcohol dehydrogenase 1B (class I), beta polypeptide)
- DHRS2 (dehydrogenase/reductase 2)
- CCN5 (cellular communication network factor 5)
- CTSW (cathepsin W)
- AOC3 (amine oxidase copper containing 3)
- C1QTNF3 (C1q and TNF related 3)
- SELENOP (selenoprotein P)
- H1-2 (H1.2 linker histone, cluster member)
- COL6A3 (collagen type VI alpha 3 chain)
- TMBIM6 (transmembrane BAX inhibitor motif containing 6)
- EPCAM (epithelial cell adhesion molecule)
- HLA-DMA (major histocompatibility complex, class II, DM alpha)
- TSPAN7 (tetraspanin 7)
- MSX1 (msh homeobox 1)
- CSRP2 (cysteine and glycine rich protein 2)
- IFRD2 (interferon related developmental regulator 2)
- MDFIC (MyoD family inhibitor domain containing)
- AQP1 (aquaporin 1 (Colton blood group))
- FABP4 (fatty acid binding protein 4)
- CFI (complement factor I)
- SERPINF1 (serpin family F member 1)
- LTBP1 (latent transforming growth factor beta binding protein 1)
- REEP5 (receptor accessory protein 5)
- CYBA (cytochrome b-245 alpha chain)
- CLEC2B (C-type lectin domain family 2 member B)
- COBLL1 (cordon-bleu WH2 repeat protein like 1)
- TENT5A (terminal nucleotidyltransferase 5A)
- FHL1 (four and a half LIM domains 1)
- COMP (cartilage oligomeric matrix protein)

Down-regulated or lower (87):
- ABCF3 (ATP binding cassette subfamily F member 3)
- ABL1 (ABL proto-oncogene 1, non-receptor tyrosine kinase)
- ADGRG2 (adhesion G protein-coupled receptor G2)
- ALDH1A1 (aldehyde dehydrogenase 1 family member A1)
- APEX1 (apurinic/apyrimidinic endodeoxyribonuclease 1)
- ARHGEF2 (Rho/Rac guanine nucleotide exchange factor 2)
- AZGP1 (alpha-2-glycoprotein 1, zinc-binding)
- BASP1 (brain abundant membrane attached signal protein 1)
- BLMH (bleomycin hydrolase)
- C2CD5 (C2 calcium dependent domain containing 5)
- CCNA2 (cyclin A2)
- CDC20 (cell division cycle 20)
- CDC25B (cell division cycle 25B)
- CDC42EP3 (CDC42 effector protein 3)
- CHIC2 (cysteine rich hydrophobic domain 2)
- CLTA (clathrin light chain A)
- CNOT7 (CCR4-NOT transcription complex subunit 7)
- COA3 (cytochrome c oxidase assembly factor 3)
- CRK (CRK proto-oncogene, adaptor protein)
- CTBP2 (C-terminal binding protein 2)
- CTSE (cathepsin E)
- DDIT4 (DNA damage inducible transcript 4)
- DLK1 (delta like non-canonical Notch ligand 1)
- DNAJA1 (DnaJ heat shock protein family (Hsp40) member A1)
- DNAJB1 (DnaJ heat shock protein family (Hsp40) member B1)
- EIF6 (eukaryotic translation initiation factor 6)
- ELF5 (E74 like ETS transcription factor 5)
- FBL (fibrillarin rRNA 2'-O-methyltransferase)
- FDFT1 (farnesyl-diphosphate farnesyltransferase 1)
- FGFR2 (fibroblast growth factor receptor 2)
- FGG (fibrinogen gamma chain)
- FOSL1 (FOS like 1, AP-1 transcription factor subunit)
- GABRP (gamma-aminobutyric acid type A receptor subunit pi)
- GLOD4 (glyoxalase domain containing 4)
- GRB10 (growth factor receptor bound protein 10)
- HMOX1 (heme oxygenase 1)
- HNRNPDL (heterogeneous nuclear ribonucleoprotein D like)
- HSPA5 (heat shock protein family A (Hsp70) member 5)
- HSPA8 (heat shock protein family A (Hsp70) member 8)
- IGHM (immunoglobulin heavy constant mu)
- IGKC (immunoglobulin kappa constant)
- IGL (immunoglobulin lambda locus)
- IGLJ3 (immunoglobulin lambda joining 3)
- IGLV2-23 (immunoglobulin lambda variable 2-23)
- IRS2 (insulin receptor substrate 2)
- JMJD6 (jumonji domain containing 6, arginine demethylase and lysine hydroxylase)
- KIF20A (kinesin family member 20A)
- KRT7 (keratin 7)
- LDLR (low density lipoprotein receptor)
- MACF1 (microtubule actin crosslinking factor 1)
- MAFF (MAF bZIP transcription factor F)
- MYO10 (myosin X)
- NEB (nebulin)
- NRN1 (neuritin 1)
- NXN (nucleoredoxin)
- PACSIN2 (protein kinase C and casein kinase substrate in neurons 2)
- PCNA (proliferating cell nuclear antigen)
- PDGFA (platelet derived growth factor subunit A)
- PLCXD1 (phosphatidylinositol specific phospholipase C X domain containing 1)
- PMM2 (phosphomannomutase 2)
- PTX3 (pentraxin 3)
- PUF60 (poly(U) binding splicing factor 60)
- RAE1 (ribonucleic acid export 1)
- RBPJ (recombination signal binding protein for immunoglobulin kappa J region)
- RPS4Y1 (ribosomal protein S4 Y-linked 1)
- SCAND1 (SCAN domain containing 1)
- SDC4 (syndecan 4)
- SERPINB2 (serpin family B member 2)
- SLC16A3 (solute carrier family 16 member 3)
- SLC25A6 (solute carrier family 25 member 6)
- SMC4 (structural maintenance of chromosomes 4)
- TARS1 (threonyl-tRNA synthetase 1)
- TCN1 (transcobalamin 1)
- TFAP2C (transcription factor AP-2 gamma)
- TIMM17B (translocase of inner mitochondrial membrane 17B)
- TIPARP (TCDD inducible poly(ADP-ribose) polymerase)
- TRAM2 (translocation associated membrane protein 2)
- TRAPPC3 (trafficking protein particle complex subunit 3)
- TTN (titin)
- TXLNA (taxilin alpha)
- TXNRD1 (thioredoxin reductase 1)
- TYMS (thymidylate synthetase)
- UBE2C (ubiquitin conjugating enzyme E2 C)
- USP1 (ubiquitin specific peptidase 1)
- USP22 (ubiquitin specific peptidase 22)
- WSB1 (WD repeat and SOCS box containing 1)
- XBP1 (X-box binding protein 1)

Gene list: LJP005 HS578T 24H-WZ-3105-0.37
